LJP006 BT20 24H-geldanamycin-1.11
Homo sapiens, Enrichr library LINCS L1000 Chem Pert

Set type: genes differentially expressed after treatment with a drug or compound
Resource: https://clue.io/

Up-regulated or higher (68):
APMAP, ATP1B1, B3GNT1, BAG3, BMI1, C1QB, CALCOCO2, CALU, CASK, CCL20, CHI3L1, CITED2, COL3A1, CPD, CPVL, CREB3L2, CRYAB, CXCL9, DNAJB1, DNAJB9, ENO2, ENPP2, FHL1, FXR1, GDPD5,
GLUL, GPC3, GPNMB, GSTA1, HP, HS2ST1, HSPA4L, HSPA6, HSPA8, HSPH1, JMJD6, KLHDC10, LOX, MAOA, MEF2C, MFAP3L, MXRA7, NFE2L1, NPTX2, NRN1, P4HA1, P4HA2, PJA2, PLOD2, PTN,
RAPGEF2, REEP1, RETREG1, SCARB2, SELENOP, SERPINA3, SERPINA5, SLC39A6, SPATS2, SRGN, STC2, TSC22D3, TSKU, TSPAN13, TWF1, VAV3, WASL, ZMAT3

Down-regulated or lower (75):
- F3 (coagulation factor III, tissue factor)
- IFRD2 (interferon related developmental regulator 2)
- CEACAM6 (CEA cell adhesion molecule 6)
- JUN (Jun proto-oncogene, AP-1 transcription factor subunit)
- CD24 (CD24 molecule)
- GNAS (GNAS complex locus)
- RAD51 (RAD51 recombinase)
- GALE (UDP-galactose-4-epimerase)
- ABCC3 (ATP binding cassette subfamily C member 3)
- GPX2 (glutathione peroxidase 2)
- PLCB3 (phospholipase C beta 3)
- FABP5 (fatty acid binding protein 5)
- PDGFRA (platelet derived growth factor receptor alpha)
- BST2 (bone marrow stromal cell antigen 2)
- RANBP1 (RAN binding protein 1)
- THBS1 (thrombospondin 1)
- RIN2 (Ras and Rab interactor 2)
- ATF3 (activating transcription factor 3)
- DMAC2L (distal membrane arm assembly component 2 like)
- INHBA (inhibin subunit beta A)
- GGCT (gamma-glutamylcyclotransferase)
- ALDH1A3 (aldehyde dehydrogenase 1 family member A3)
- G0S2 (G0/G1 switch 2)
- L1CAM (L1 cell adhesion molecule)
- SLC37A4 (solute carrier family 37 member 4)
- VCAN (versican)
- PNP (purine nucleoside phosphorylase)
- DHFR (dihydrofolate reductase)
- AREG (amphiregulin)
- COL10A1 (collagen type X alpha 1 chain)
- SERPINE2 (serpin family E member 2)
- FOSL1 (FOS like 1, AP-1 transcription factor subunit)
- NQO1 (NAD(P)H quinone dehydrogenase 1)
- TAX1BP3 (Tax1 binding protein 3)
- MAPK13 (mitogen-activated protein kinase 13)
- MARCKSL1 (MARCKS like 1)
- CHGB (chromogranin B)
- EREG (epiregulin)
- ANXA3 (annexin A3)
- LSR (lipolysis stimulated lipoprotein receptor)
- SFN (stratifin)
- ITGB5 (integrin subunit beta 5)
- PHLDA2 (pleckstrin homology like domain family A member 2)
- EIF5A (eukaryotic translation initiation factor 5A)
- SLC39A4 (solute carrier family 39 member 4)
- IGFBP5 (insulin like growth factor binding protein 5)
- LMCD1 (LIM and cysteine rich domains 1)
- CD9 (CD9 molecule)
- BRCA1 (BRCA1 DNA repair associated)
- MPHOSPH6 (M-phase phosphoprotein 6)
- IER3 (immediate early response 3)
- TM4SF1 (transmembrane 4 L six family member 1)
- BTG2 (BTG anti-proliferation factor 2)
- EMP1 (epithelial membrane protein 1)
- EIF5 (eukaryotic translation initiation factor 5)
- SPRED2 (sprouty related EVH1 domain containing 2)
- PRIM1 (DNA primase subunit 1)
- NR2F6 (nuclear receptor subfamily 2 group F member 6)
- INAVA (innate immunity activator)
- PHLDA1 (pleckstrin homology like domain family A member 1)
- JPT1 (Jupiter microtubule associated homolog 1)
- TP53I3 (tumor protein p53 inducible protein 3)
- PLGRKT (plasminogen receptor with a C-terminal lysine)
- GREM1 (gremlin 1, DAN family BMP antagonist)
- CBR3 (carbonyl reductase 3)
- FABP4 (fatty acid binding protein 4)
- ACD (ACD shelterin complex subunit and telomerase recruitment factor)
- NRIP1 (nuclear receptor interacting protein 1)
- SERPINE1 (serpin family E member 1)
- ID1 (inhibitor of DNA binding 1)
- MMP3 (matrix metallopeptidase 3)
- PAQR4 (progestin and adipoQ receptor family member 4)
- ABLIM1 (actin binding LIM protein 1)
- GFOD1 (Gfo/Idh/MocA-like oxidoreductase domain containing 1)
- PLAU (plasminogen activator, urokinase)
